# Top 50 Down-Regulated Genes In HD Rat Striatal Cells PMID28920088

Organism: Mus musculus
Source: Enrichr library HDSigDB Mouse 2021
Set type: gene signatures collected for Huntington's disease research
Resource: https://www.hdinhd.org/

Genes (49):
Gria3, Fut9, Tmem47, Mettl5, Trpc4, Itga4, Abcb4, Ebf1, Ebf3, Sat2, Bst1, Prrx1, Guf1, Thy1, Bgn, Avpr1a, Ccnq, Cd48, Tnnc1, Atp10a, Isoc1, Epha7, Cdc50b, Enpep, Ctnnd2,
Mmp10, Pln, Pax6, Cacna2d1, Serpine2, Sall1, Tram1l1, C1qtnf2, Epb41l3, Vldlr, Mmp3, Bnc2, Pcdh18, Fgfr1, Lpl, Prickle2, Peli2, F2rl2, Etv1, Flt1, Srpx2, Gmpr, Rhoj, Cadm1

Study: PMID:28920088
